# (-)-MK-801-6657

Organism: Homo sapiens
Source: Harmonizome dataset CMAP Signatures of Differentially Expressed Genes for Small Molecules
Set type: small molecule perturbation
Association: gene-small molecule associations by differential expression of gene following small molecule perturbation
Measurement: gene expression by microarray

Increased expression (100):
- ADRA1D (adrenoceptor alpha 1D)
- AKR1C2 (aldo-keto reductase family 1 member C2)
- ALDH6A1 (aldehyde dehydrogenase 6 family member A1)
- AMPH (amphiphysin)
- AOAH (acyloxyacyl hydrolase)
- APBB1 (amyloid beta precursor protein binding family B member 1)
- APOBEC3G (apolipoprotein B mRNA editing enzyme catalytic subunit 3G)
- ARID4B (AT-rich interaction domain 4B)
- ASPHD1 (aspartate beta-hydroxylase domain containing 1)
- ATP9B (ATPase phospholipid transporting 9B)
- BAIAP3 (BAI1 associated protein 3)
- BAZ1B (bromodomain adjacent to zinc finger domain 1B)
- CADM4 (cell adhesion molecule 4)
- CALD1 (caldesmon 1)
- CCR7 (C-C motif chemokine receptor 7)
- CD248 (CD248 molecule)
- CIB2 (calcium and integrin binding family member 2)
- CLTCL1 (clathrin heavy chain like 1)
- CRTC1 (CREB regulated transcription coactivator 1)
- CTDSPL (CTD small phosphatase like)
- CTSZ (cathepsin Z)
- CYP2C9 (cytochrome P450 family 2 subfamily C member 9)
- DBF4B (DBF4B-CDC7 kinase regulatory subunit)
- EDN1 (endothelin 1)
- ENTPD7 (ectonucleoside triphosphate diphosphohydrolase 7)
- EPS15L1 (epidermal growth factor receptor pathway substrate 15 like 1)
- ERN1 (endoplasmic reticulum to nucleus signaling 1)
- ETV1 (ETS variant transcription factor 1)
- ETV6 (ETS variant transcription factor 6)
- FGB (fibrinogen beta chain)
- FLOT1 (flotillin 1)
- FOXO4 (forkhead box O4)
- FRMD4B (FERM domain containing 4B)
- FUT7 (fucosyltransferase 7)
- FZD10 (frizzled class receptor 10)
- GDPD2 (glycerophosphodiester phosphodiesterase domain containing 2)
- GPLD1 (glycosylphosphatidylinositol specific phospholipase D1)
- GPR135 (G protein-coupled receptor 135)
- GREB1L (GREB1 like retinoic acid receptor coactivator)
- HABP2 (hyaluronan binding protein 2)
- HCFC1 (host cell factor C1)
- HGD (homogentisate 1,2-dioxygenase)
- HNRNPM (heterogeneous nuclear ribonucleoprotein M)
- ING4 (inhibitor of growth family member 4)
- INHA (inhibin subunit alpha)
- KDM4C (lysine demethylase 4C)
- KIF1C (kinesin family member 1C)
- KLHL22 (kelch like family member 22)
- LGR5 (leucine rich repeat containing G protein-coupled receptor 5)
- LIME1 (Lck interacting transmembrane adaptor 1)
- LINC00115 (long independently transcribed non-coding RNA 115)
- LOX (lysyl oxidase)
- MCF2L (MCF.2 cell line derived transforming sequence like)
- MDM2 (MDM2 proto-oncogene)
- MMP16 (matrix metallopeptidase 16)
- MUC5AC (mucin 5AC, oligomeric mucus/gel-forming)
- N4BP2L2-IT2 (N4BPL2 intronic transcript 2)
- NBEAL2 (neurobeachin like 2)
- NOX1 (NADPH oxidase 1)
- OGA (O-GlcNAcase)
- PBOV1 (prostate and breast cancer overexpressed 1)
- PIGQ (phosphatidylinositol glycan anchor biosynthesis class Q)
- PLA2G5 (phospholipase A2 group V)
- PLAAT2 (phospholipase A and acyltransferase 2)
- POLL (DNA polymerase lambda)
- PON1 (paraoxonase 1)
- POU6F1 (POU class 6 homeobox 1)
- PPARD (peroxisome proliferator activated receptor delta)
- PPP2CB (protein phosphatase 2 catalytic subunit beta)
- PTGER1 (prostaglandin E receptor 1)
- PTN (pleiotrophin)
- PTPRCAP (protein tyrosine phosphatase receptor type C associated protein)
- RASGRF1 (Ras protein specific guanine nucleotide releasing factor 1)
- RAX (retina and anterior neural fold homeobox)
- RBBP9 (RB binding protein 9, serine hydrolase)
- REC8 (REC8 meiotic cohesin complex component)
- RGS12 (regulator of G protein signaling 12)
- RIMBP2 (RIMS binding protein 2)
- RNF125 (ring finger protein 125)
- RUNX1 (RUNX family transcription factor 1)
- RUNX2 (RUNX family transcription factor 2)
- SCG3 (secretogranin III)
- SCN2A (sodium voltage-gated channel alpha subunit 2)
- SH3GL3 (SH3 domain containing GRB2 like 3, endophilin A3)
- SLC2A1 (solute carrier family 2 member 1)
- SNAPC4 (small nuclear RNA activating complex polypeptide 4)
- STAB2 (stabilin 2)
- STK24 (serine/threonine kinase 24)
- SUSD5 (sushi domain containing 5)
- SYDE1 (synapse defective Rho GTPase activating protein 1)
- TGFB2 (transforming growth factor beta 2)
- TMT1A (thiol methyltransferase 1A)
- TNFAIP3 (TNF alpha induced protein 3)
- TXNRD2 (thioredoxin reductase 2)
- TXNRD3 (thioredoxin reductase 3)
- TYMP (thymidine phosphorylase)
- VAMP5 (vesicle associated membrane protein 5)
- XIAP (X-linked inhibitor of apoptosis)
- ZMIZ2 (zinc finger MIZ-type containing 2)
- ZNF334 (zinc finger protein 334)

Decreased expression (95):
ANXA10, MNS1, SGK2, CWF19L1, ATAD5, PMCHL1, NEK11, CCDC106, TMEM121, PDE6C, IPO8, CXCL3, HOOK1, ZNF528, ZNF222, SCN1B, KRT37, VPS50, LRP3, PPT2, RPH3A, PGGT1B, B3GNT3, SLC9A8, IL1RAPL2,
OTUD3, MYL5, PRR7, MAP3K20, BCCIP, CNTNAP3B, ALPK1, H1-3, OR2F1, LOC257152, FMO4, H3C1, DDX60, GALK1, TM6SF1, KLF3, TNFSF12, SKI, MB, NFKBIE, PWAR5, FLT4, PREX2, HLA-DMB, GLS2,
CHEK2, ZNF675, GEMIN8, ZNF667, AFAP1, SERPINB2, OSBP2, PARP3, TRMT9B, HOXC8, PLEKHG6, BCAS4, CD82, TRIM21, POLR3D, MEFV, MED31, CNIH3, MFGE8, LMTK1, RAB3A, CLEC2B, SLC5A2, ZNF480, TMSB15A,
RNF126P1, DLK2, TANC2, SDC3, TRMU, AP4M1, ANXA2P1, TIAM2, PRRG2, CCDC88C, LYPD1, H2AC15, THBS3, TTN, PRKACG, IFIT3, IFNA14, CLUHP3, ATG16L1, CHRDL1
